Integrator Nelf-Mediated Pause Processivity GSE60585 2
Homo sapiens, Enrichr library RNAseq Automatic GEO Signatures Human

Study: GSE60585
Set type: genes differentially expressed between conditions of a GEO RNA-seq study

Up-regulated or higher (250):
AARS1, ABCC3, ABHD14B, ACAD10, ACSF2, ACY1, ADAMTS10, ADAMTS13, AF011889.5, AGPAT1, AHNAK2, ANAPC16, ANKRD13C-DT, AOX1, APC2, APEX2, APLP1, ARHGEF37, ARHGEF39, ARPC4, ARSG, ASF1B, ATP1B1, B3GALT6, BACE1,
BBS4, BCL2L11, BNIP3L, BORCS5, C19orf33, C21orf58, C22orf46P, C2orf68, C3, C6orf120, CAPG, CAV1, CCDC78, CCHCR1, CCND1, CD164, CD24, CDK5RAP3, CDKN1A, CEBPA, CELF5, CEMIP2, CERCAM, CHMP2A, CLU,
COL17A1, COL4A4, COMMD6, CPQ, CREB3L4, CREBL2, CUL9, CYB5D2, CYP11A1, DARS2, DDTL, DENND2B, DERL3, DFFA, DHFR, DHRS2, DNAI4, DNAJC22, DNASE1L1, DPY19L1, EEF1A1, EEF1G, EIF3H, EIF4B, EIF4BP7,
EML2, ENHO, ENOSF1, ERLIN2, ESPN, EXTL2, F2R, F8, FAM120AOS, FAM234A, FARP1, FOLR1, FOXE1, FZD10, GABARAP, GABPB2, GALNTL6, GAS1, GBA1, GLCE, GLI3, GPANK1, GSTT2B, H1-0, H1-2,
H2AC11, H2AC6, H2BC11, H2BC12, H2BC12L, H2BC15, H2BC18, H2BC5, H2BC8, H2BC9, H3C10, H3C14, H3C15, H3C6, H3C8, H4C15, H4C8, H4C9, H6PD, HBP1, HDAC6, HEMK1, HES2, HEY1, HIP1,
HTRA1, IFT70A, IFT80, IGIP, ING4, KATNAL2, KLF4, KRCC1, LENG9, LETMD1, LHPP, LRRC75A, MARCKS, MAVS, MBOAT1, MEOX1, METTL23, MGP, MILR1, MMRN2, MORN1, MPPE1, MSRB2, MTURN, MUC16,
MYL6, MYO15B, MYO5C, NBR1, NEK9, NIT1, NKIRAS2, NRBP2, OBSCN-AS1, OLFML2A, P4HA3, PAN2, PC, PCLAF, PDCD4, PDK4, PEX10, PGLS, PIGZ, PKD2, PLD1, PLXNA2, POP5, PPIA, PPP1R11,
PPP2R1A, PROCA1, PRSS16, PSMC3IP, RAB13, RAD51D, RAP2C, RASD2, RMI2, RNASEH2A, RNASEH2C, RNF213, RNF5, RP11-810P12.1, RP4-740C4.5, RPL12, RPL13A, RPL26, RPL31, RPL4, RPS18, RPS27, RPS3, RPS6, S100PBP,
SAXO6, SERPINB5, SESN3, SFR1, SLC25A35, SLC2A4RG, SLC35B2, SLC35E2B, SLC38A10, SNRNP27, SORCS2, SPINK4, SPSB2, SSC5D, STS, SVEP1, SVIL, TCF19, TCFL5, TGFBR3, THSD4, THTPA, TIMP3, TLCD1, TMC7,
TMEM106C, TMEM141, TMEM230, TMEM8B, TNFAIP3, TRAPPC6A, TRIM45, TSHR, TSHZ2, TYSND1, UBE2H, UROS, VIT, WDR5B, XRCC2, ZBED5, ZBED8, ZC3H6, ZFP62, ZNF362, ZNF385A, ZNF446, ZNF521, ZNF558, ZSWIM4

Down-regulated or lower (250):
EIF2S3, MTPN, EPB41, WDR36, GEMIN5, DYNLT3, TNFRSF10B, TRUB1, CASK, GMDS, DHX15, NDUFS2, FKBP4, DDX54, KLC2, ABT1, LLPH, PCGF5, PRKCI, MPZL1, EMC2, SLC5A6, SUPV3L1, SEH1L, RAB3GAP1,
LIMA1, LAMTOR5, PPAT, PHF8, SKP2, AK4, TMEM64, LIFR, NUDT19, OAF, TMED5, ARSJ, CAPN2, ANKRD40, LCLAT1, NIN, RCAN1, MPP7, PSMD8, APIP, SLC25A1, LAMTOR1, EMC7, EPHA2, NAA50,
YRDC, DKC1, KRAS, KPNA6, PAK2, OSBP, STAT3, USP9X, NDFIP2, MAPKAPK3, VAMP3, UBE2I, LSM10, EXOC2, ANXA3, TUBA1B, PLBD2, TAGLN2, TMEM123, MRPL37, TMEM41A, ME2, ATP5F1C, SSRP1, DDAH1,
PWP1, DCUN1D5, CUL4A, RAB21, LRRC59, CLPTM1L, TUBB2A, TMEM147, SLC7A11, CD276, L3MBTL2, CD2AP, LYPLA1, CRY1, EBNA1BP2, BUB1B, PRPSAP1, PSMB5, RGS2, HDAC2, EIF4A3, EFHD1, DCAF1, IARS1, SELENOT,
TUFM, GNAL, STRAP, PRPF40A, PPP1CC, ELL2, DOK3, AHCTF1, SUMO3, LARP4, CTSL, RAB11FIP1, MCF2L, PTBP3, FKBP1A, IFFO2, NAMPT, NRBP1, OTUD6B, CNOT7, ERLIN1, DCBLD2, HADHB, POLE3, CCND3,
IMPA1, SPART, YME1L1, PSMA7, RNF138, SEMA7A, THAP4, AGFG1, PPIF, LRRC42, OSR2, SCO1, NOP2, OXSR1, POLR1C, VDAC3, ARPP19, GID8, TOMM5, TRIO, ATG16L1, COA7, ACLY, OAZ1, EFTUD2,
SSR1, TSPAN14, UTP15, CDK12, CARNMT1, UBE2V1, TPP2, AKR1B1, PSMD11, LRRFIP1, MTDH, NAMPTP1, UCK2, FNTB, SURF4, ORAI1, EI24, NGDN, ABCB1, CLNS1A, NDUFC2, ATP5F1B, LMNB1, MAP2K3, SRPK1,
ATP6V1B2, IFRD2, CEP170, ZNHIT6, SNRPB2, DDX52, EIF3J, TOR1AIP1, SLC39A10, GNPDA1, ABCF1, TUBB4B, RTEL1, ANLN, NUP58, AIFM2, EAF1, NDUFA7, CDC42SE2, HSPA5, KPNA3, RPN1, SLC71A1, SCAMP3, PON2,
CERS2, RHOQ, PLOD3, LASP1, DHX40, YWHAB, CSRP1, GNG12, OCRL, PSMD2, MAP4K3, ERG, RHOG, MOB1A, DEGS1, COL4A1, NDRG1, MAPRE1, ATP10D, COX4I1, SH3GLB1, C12orf57, PDE3B, TOP2B, PARP12,
TNFRSF1A, GFUS, KLHL8, PPP1R8, CYCS, HNRNPF, ATP6V0D1, MAP3K2, ESYT2, COQ2, TBC1D14, NIPA2, SRSF4, RIOX2, TCP1, QDPR, VDAC2, RHOA, PXDC1, UTP20, PEPD, PEX5, ZNF664, MIGA1, MOB4
